Nrl Deficiency mouse GSE4051 sample 266
Mus musculus, Enrichr library Gene Perturbations from GEO

Study: GSE4051
Set type: genes differentially expressed after knockdown, knockout, mutation or overexpression of the named gene
Resource: http://www.ncbi.nlm.nih.gov/geo/

Up-regulated or higher (276):
2310068G24Rik, 4930447C04Rik, 4930554H23Rik, 5330406M23Rik, 9130413E14Rik, A730073F16RIK, A930009A15Rik, A930018M24Rik, A930033H14Rik, A930035E12RIK, Abcb4, Abhd14b, Acbd6, Ackr1, Acsl3, Adcy2, Adrb1, Ahcyl2, AI835735, Amfr, Ampd2, Antxr2, Apex1, Aplp1, Arhgdib,
Arr3, Atp6ap1, B2m, Bach2, Bcap29, BE949265, Birc5, Bmp15, Bub1b, C030009J22Rik, C1qb, Cabp5, Cacna1h, Cadm3, Cadps2, Calm1, Calu, Camk2b, Camk2n2, Casp7, Ccdc136, Cckbr, Ccl9, Cdk17, Celf3,
Cep170b, Cfap300, Chgb, Ciao2a, Ckb, Clca1, Clic4, Cltb, Clu, Cngb3, Cnn3, Col4a5, Cplx3, Crot, Crxos, Crybg3, Ctnnal1, Ctss, Cuedc1, D430019H16Rik, Dennd2a, Crp, Dusp16, Dusp6, E430024I08Rik,
Ece1, Eef1a1, Egr1, Ehd4, Elapor2, Elovl2, Elovl5, Elovl6, En2, Epha10, Erich6, Ermap, Eya1, F2r, Fabp7, Fkbp9, Flna, Fmn1, Fmnl2, Fos, Gabarap, Gabarapl1, Galnt13, Gdpd3, Gem,
Glo1, Gm11772, GM19831, Gm20747, Gm20777, Gm4354, Gm4792, GM7844, Gnat2, Gnb3, Gngt2, Gpat3, Gpr155, Gsdme, Guk1, Gulo, Gzmm, H2bc21, Harbi1, Hars2, Hba-a2, Hbb-b1, Hexb, Higd2a, Hmgb3,
Hmgn3, Hmgn5, Hopx, Hsp90ab1, Hsp90b1, Hspa5, Hspa8, Hspb6, Hsph1, Igsf3, Il18, Itgb8, Jam3, Jun, Kcnab1, Kcne2, Elk3, Kctd15, Klf10, Klhl4, Klhl42, Krt222, Ldlrad3, Lrp11, Manea,
Map6, Mapk4, Marcksl1, Mb21d2, Mbtps2, Megf9, Mims2, Minar2, Mki67, Mogat1, Morc4, Moxd1, Mppe1, Myb, Mylk, Myocd, Nbdy, Nedd4, Negr1, Notch2, Nr4a1, Nrcam, Nudt12, Olfm1, Opn1mw,
Opn1sw, Osgep, Otop3, Otud7a, P3h3, P4hb, Pals2, Paqr3, Pard6b, Pbk, Pcdh15, Pcdha2, Pde6c, Pde6h, Pigp, Pkia, Plpp5, Pnp, Pnp2, Ppfia2, Prdm1, Prdx2, Prickle2, Prmt8, Prtg,
Psip1, Ptprg, Pygm, Rab33b, Rasa2, Rerg, Rgl3, Rhoq, Riiad1, Rspo2, Rtkn2, Rtl8c, Rtn1, Rtn4rl1, Scg3, Scrn1, Selenop, Shisal1, Sinhcaf, Six6, Slc17a7, Slc24a2, Slc25a13, Slc35g1, Slc36a4,
Slc38a1, Slc49a4, Slc8a3, Smim14, Smim20, Smpdl3a, Socs3, Sord, Speg, Sphkap, Spred1, Sptb, Sptssa, St3gal3, St3gal5, Stk24, Strip2, Sv2b, Svip, Tafa3, Me1, Tcta, Tex26, Thsd7a, Tle3,
Tmem123, Tmem176b, Tmem26, Tmsb10, Trhde, Trim68, Trio, Tspan3, Ttr, Ttyh2, Tubb2b, Tubb5, Tuft1, Ube2e1, Ube2q2, Usp46, Vamp4, Wscd2, Wwc1, Ypel4, Zdbf2, Zdhhc14, Zfp275, Zfp593os, Zic1,
Zik1

Down-regulated or lower (324):
130004C03, 1500015A07Rik, 1810009A15Rik, 2310058N22Rik, 2610312I10Rik, 2810405F15Rik, 2900046D03Rik, 3010001F23Rik, 4921509J17Rik, 4930406D14Rik, 4930465K10Rik, 5430421B17, 5830435N06Rik, 6030458A19Rik, 6330417A16Rik, 6330525I24Rik, 6720462K09Rik, 7030407O06Rik, 9130004J05Rik, 9330109K16Rik, 9930017N22Rik, 9930031P18Rik, A130004G11Rik, A330075M08Rik, A430105J06Rik,
A930005C09Rik, A930036K24Rik, AA409261, AA986695, Aasdh, Abca13, Abhd14a, Acadvl, Adipor1, AI646383, Akap12, Amacr, Ankrd42, Ap2a2, Apela, Aqp1, Arfgef3, Arg2, Arl13b, Atp11b, AU018728, AU021001, AU041474, AW046287, AY512938,
Azi2, B430007K19RIK, B430316J06Rik, B4galt1, Bbs12, Bbs2, BC030499, BC030870, BC037032, BC059841, Bst1, C230037E05RIK, C2cd5, C430042M11Rik, C430045I18Rik, C4bp-ps1, C78115, C80258, Cabp4, Cacna2d3, Cadps, Camk1d, Carmil1, Cartpt, Cbln2,
Cc2d2a, Ccdc126, Ccdc24, Ccn4, Ccna2, Ccp110, Cdan1, Cdr2, Cep164, Cfap210, Cnga1, Cngb1, Cnksr3, Col4a4, Ctif, Ctxn1, Cyb5r1, Cyp4v3, D11Ertd80e, D14Ertd725e, D1Ertd705e, D230044B12Rik, D430030G11Rik, D430033H22Rik, D5Ertd255e,
D7Ertd183e, Dhrs3, Dleu7, Dock9, Drc10, Dubr, Dzank1, E130006N16RIK, E130107B13Rik, E230016M11Rik, E330022O07, Rho, Eml3, Enkur, Enox1, Epas1, Epb41l2, Erdr1x, Esrrb, Faim, Fam184a, Fam241a, Fam3c, Fgd6, Fhip1a,
Fhod3, Frmpd1, Frmpd2, Fscn2, Ftx, Gabra1, Gabrr2, Gadd45a, Galnt7, Glb1l2, Glb1l3, Glt28d2, Gm10062, Gm15706, GM19858, GM20215, GM20309, Gm2590, Gm4274, Gm9895, Gnat1, Gnaz, Gnb1, Gpr15lg, Gpsm2,
Grb10, Gria2, Grtp1, Guca1b, Haus1, Heatr5a, Hdc, Herc3, Hipk3, Hypk, Igf2bp2, Igfbp1, Insl5, Ints13, Kcnb1, Kcnj14, Kctd6, Klkb1, Nrl, Lekr1, LHFP, Lnx2, LOC100040601, LOC100503146, LOC100503214,
LOC100503456, LOC100504612, LOC100505027, Lrif1, Lrp4, Lrpprc, Lrrc1, Lrrc2, Lyar, Macir, Map10, Mapk1ip1, Marchf1, Mars2, Mbnl1, Mef2c, Mettl3, Mex3b, Mir124-2hg, Mlf1, Mllt3, Mmd, Mpdz, Nadk2, Ndrg1,
Ndrg3, Ndufs2, Nfasc, Nipal1, Nr2e3, Nsg2, Nup35, Nxnl1, Olfm3, Oma1, Optn, Pacsin2, Pak5, Parl, Pde6a, Pde6b, Pdia5, Pdzph1, Pex5l, Pfkfb2, Pfkp, Piwil2, Pla2g7, Plch1, Plekha2,
Plekha6, Plekhf2, Polg2, Ppargc1b, Ppil6, Ppp1r42, Ppp3cc, Prkca, Prph2, Ptpn20, Rabgef1, Rad54b, Raph1, Rasgef1a, Rbm20, Rdh12, Reep6, Retreg1, Rgs9bp, Ric1, Ric8b, Rnaset2a, Rnf113a2, Rnf150, Rnf207,
Rom1, Samd11, Samd7, Sap30, Saxo6, Serinc5, Sgk1, Sh2d1a, Sh3yl1, Shisa2, Sik2, Slc16a6, Slc22a29, Slc22a30, Slc24a1, Slc25a37, Slc38a6, Slc4a7, Slc9a7, Slco4a1, Snhg11, Sntg2, Spata1, Spry2, St8sia1,
Stard7, Stk17b, Stk35, Stk35os1, Stx19, Susd3, Suv39h2, Syne3, Synpr, Syt14, Tab3, Taf4b, Tagap1, Tbc1d32, Tdrd7, Terf1, Thoc5, Tjp2, Tlcd3b, Tmem18, Tmem198b, Tmem245, Tmem35a, Tmlhe, Tnfaip3,
Trank1, Trpc3, Ttc39c, Ube4bos1, Urod, Usp33, Usp6nl, Vax2os, Vstm2a, Xist, Yod1, Zbtb6, Zcchc3, Zfp280b, Zfp36l2, Zfp386, Zfp445, Zfp458, Zfp472, Zfp696, Zfp949, Zfp97, Zfyve28, Zmat1
